PKN2
Homo sapiens, CM4AI KOLF21J CRISPRi Gene Perturbation Atlas, Harmonizome

Up-regulated genes (265):
AANAT, ACKR1, ACRBP, ADGB, ADGRG1, ADRB1, ADSL, AKR1D1, ALDH2, ANGPTL3, ANKRD20A1, ANKRD36C, ANKRD53, ANKRD62, AOAH, AOC1, APBA3, AQP7, ARHGEF15, ARHGEF7, ARSI, ASAH1, ATG4A, ATP6V0D2, BAIAP2,
BBS5, BCL2L15, BCLAF1, BDKRB1, BICDL2, BIN2, BMP1, BMP5, C10orf90, C1orf116, C20orf204, C3orf80, C5orf52, C9orf43, CABCOCO1, CALHM5, CAMK2B, CARD9, CAVIN2, CCDC178, CCDC83, CCDC9B, CD200R1, CD28, CDH10,
CDH26, CDKN2A, CEACAM21, CEBPE, CEP57, CERS3, CFAP141, CFAP47, CHAD, CHADL, CHRDL2, CHRNA9, CIST1, CLDN3, CLDND2, CLEC4G, CLK2, CNIH4, COG2, CSF1, CSN2, CSPG4, CTRC, CWC27, CXCL13,
DENND2D, DGAT2L6, DHH, DNAH12, DUSP13B, DUSP15, EBLN1, EFCAB9, ERLN, F3, FAAP24, FABP12, FAM153A, FAM174B, FAM187B, FAM209B, FAM216B, FAM222A, FAM240A, FAM53C, FBP1, FBXO46, FCN3, FLRT3, FZD1,
FZD2, GAS7, GATA5, GCM2, GRAP, HLA-G, HRG, HSH2D, HTR1B, HYAL3, IL2RB, IL37, IMPG2, INSL3, KCNH3, KCNJ11, KCNRG, KCTD5, KLF12, KLHL1, KRT222, KRT80, LAMTOR4, LCN15, LRG1,
LRRC63, LRRTM4, LYZL6, MAB21L2, MAGIX, MAMLD1, MCHR2, MEIS2, METTL18, MGAT4D, MGP, MLST8, MS4A12, MS4A6E, MST1, MSX2, MYADML2, MYCBPAP, MYO7B, NMU, NPR3, NTRK1, NTSR1, NUBP1, NUP214,
OMD, OPRK1, OR2A42, OR6F1, OSGIN1, PADI3, PARP3, PAX3, PCDHGB1, PDC, PDE6H, PENK, PEX26, PLA2G2A, PLPP4, PMP22, POTEJ, POU4F1, PPEF2, PPM1M, PRB4, PRG4, PRH2, PRM1, PRR18,
PRR20G, PRRX1, PRSS23, PRSS27, PSG9, PSORS1C1, PTGS1, PVRIG, RAG1, RAP2A, RASL10A, RASSF6, RBM24, RBP4, RELN, RGPD6, RHCG, RLN1, RNF128, RNF224, ROPN1B, RTN4RL1, RUNDC3A, S100A14, S100A2,
SCN2B, SDR16C5, SERPINE1, SHOX2, SIAH3, SLC25A41, SLC26A7, SLC5A9, SLCO1C1, SMIM31, SMIM40, SMIM41, SOWAHB, SP100, SPATA45, SPEGNB, SPEM1, SPMAP1, SPMIP11, STAB1, STAB2, SUPT20HL1, TAOK1, TAS2R19, TAT,
TBX20, TBXA2R, TDRD10, TDRD5, TFPI, TG, THPO, TIMD4, TLE6, TMC2, TMEM191C, TMEM229B, TMEM235, TMEM269, TPBG, TRIM50, TRPM1, TRPV6, TSPAN8, TXLNA, UBL4B, UNC45B, UVSSA, VAT1, VCX3A,
WDR87, WIPI2, YIPF7, ZAR1, ZBED6, ZBTB44, ZKSCAN2, ZNF436, ZNF454, ZNF471, ZNF488, ZNF491, ZNF584, ZNF620, ZPLD1
